Organism: Homo sapiens
Source: Harmonizome dataset NIBR DRUG-seq U2OS MoA Box Gene Expression Profiles
Set type: drug perturbation
Association: gene-drug perturbation associations by differential expression of gene following drug perturbation
Measurement: gene expression by RNA-seq

Increased expression (11):
- BAX (BCL2 associated X, apoptosis regulator)
- PDLIM4 (PDZ and LIM domain 4)
- SDC4 (syndecan 4)
- S100A6 (S100 calcium binding protein A6)
- CUTA (cutA divalent cation tolerance homolog)
- TIMP1 (TIMP metallopeptidase inhibitor 1)
- KRTAP2-3 (keratin associated protein 2-3)
- SELENOM (selenoprotein M)
- TMSB10 (thymosin beta 10)
- SELENOW (selenoprotein W)
- RPS27L (ribosomal protein S27 like)

Decreased expression (12):
RRM2, TMSB4X, KRT75, SUPT16H, CAV1, METAP1, STMN1, ASAH1, CENPO, RPL22L1, HNRNPDL, CLTC

Gene set: AE-36-TF52_10uM
Dose=10uM, 3-(2,7-Dimethoxyacridin-9-ylthio)propan-1-amine, Serine/Threonine Kinase Haspin (Gsg2) Inhibitors;Dual-Specificity Tyrosine-(Y)-Phosphorylation Regulated Kinase 2 (DYRK2) Inhibitors targeting DYRK3, DYRK2, HASPIN (Novartis, 53390843)
Link: https://pubchem.ncbi.nlm.nih.gov/compound/53390843
